Organism: Homo sapiens
Source: Harmonizome dataset Carcinogenome Chemical Perturbation Carcinogenicity Signatures
Set type: small molecule perturbation
Association: gene-small molecule perturbation associations by differential expression of gene following small molecule perturbation
Measurement: gene expression by L1000 assay

Increased expression (24):
- UBQLN2 (ubiquilin 2)
- FZD7 (frizzled class receptor 7)
- E2F2 (E2F transcription factor 2)
- CHMP6 (charged multivesicular body protein 6)
- MOK (MOK protein kinase)
- CYCS (cytochrome c, somatic)
- TIAM1 (TIAM Rac1 associated GEF 1)
- STIMATE (STIM activating enhancer)
- RFNG (RFNG O-fucosylpeptide 3-beta-N-acetylglucosaminyltransferase)
- ZFP36 (ZFP36 zinc finger CCCH-type)
- PLCB3 (phospholipase C beta 3)
- LSR (lipolysis stimulated lipoprotein receptor)
- SFTPB (surfactant protein B)
- RPP38 (ribonuclease P/MRP subunit p38)
- MLLT11 (MLLT11 transcription factor 7 cofactor)
- VAV3 (vav guanine nucleotide exchange factor 3)
- GATA2 (GATA binding protein 2)
- PPARG (peroxisome proliferator activated receptor gamma)
- NOSIP (nitric oxide synthase interacting protein)
- ADGRE5 (adhesion G protein-coupled receptor E5)
- KIF20A (kinesin family member 20A)
- PYCR3 (pyrroline-5-carboxylate reductase 3)
- ABCC5 (ATP binding cassette subfamily C member 5)
- LCN2 (lipocalin 2)

Decreased expression (18):
PCNA, CDC20, CNDP2, LDHD, TLCD3A, ST6GALNAC2, TLR4, ERC2, RNF167, HMG20B, EGF, NGRN, IARS2, PEG10, ZNF586, POLR2I, THAP11, BDKRB2

Gene set: CRCGN009_HEPG2_24H:D06
cyclohexylamine.hcl 1.26 um perturbation at 24 h in HEPG2 (Carcinogenome)
